# GENES_CORRELATED_WITH_SOX2_DEPENDENCY

Organism: Homo sapiens
Source: MSigDB 2026.2.Hs, computational perturbation signatures

Genes correlated with the sensitivity to CRISPR knockdown of gene SOX2. The procedure to generate this gene set is as follows: we began by generating a CRISPR sensitivity vector using the negative relative cell viability readouts from the DepMap CRISPR screen (release 25Q3, Broad Institute) for gene SOX2. We aligned this dependency data with DepMap global mRNA expression data (CCLE mRNA, release 25Q3), retaining only the 1,106 cell lines present in both datasets. The overlapping samples were randomly partitioned into a Training Set (66%) and a Test Set (34%). Using an information-theoretic association metric, we quantified the association between the CRISPR dependency target and the mRNA expression of every gene in the training set. This process ranked genes based on how closely their expression aligned with the specific gene SOX2 CRISPR dependency. Subsequently, we performed a gene set optimization procedure. Using varying numbers of the top-ranked genes we constructed candidate gene signatures. We then computed the association of their ssGSEA-derived enrichment scores against the CRISPR target, and identified the gene set size that maximized the association score in the training data. This procedure defined the final genetic perturbation-based gene set for gene SOX2. Finally, we validated the gene set against the target in the test set to ensure it exceeded a minimum association threshold (0.20).

Members (125):
ABCF3, ACOX1, ACTL6A, ALDH3A2, AP2M1, ATP9A, B3GNT9, BACE1, C1orf226, C2CD4A, CACHD1, CCZ1B, CHMP3, CHN2, CHST8, CKB, CNTFR, CNTNAP2, COG4, COQ7, COXFA4, CPT1A, CPT1C, CXADR, DAPK2,
DLX5, DOLPP1, DPYSL3, DPYSL5, DTX3, DVL3, ECT2, EIF2B5, EIF4G1, EML1, ENAH, EPHA8, EPHB3, F10, FAIM2, FAM131A, FAM181B, FEZF1, FZD1, GABRQ, GNA11, GPC3, GPRASP2, GSTA4, HOXC12,
HOXD10, HOXD11, HR, IGFBP2, INPP5J, JPH1, KIF1B, KIF3B, KIF4B, KITLG, KLHDC8A, KLHL25, KREMEN1, LRP1B, LRRC10B, LRRC8A, LSG1, MAGI3, MAP2, MFN1, MSI1, MVB12B, NACAD, NOS1AP, OGDH,
PBX1, PCDH17, PELI2, PGAP1, PIGX, PIK3R2, PIMREG, PIPOX, POR, PROX1, PSKH1, PTCHD1, RGMA, SALL2, SC5D, SELENOP, SENP2, SLC7A8, SLC9A4, SLITRK6, SMIM10L2B, SOWAHA, SOX13, SOX2, SOX21,
SPIRE2, ST7L, ST8SIA2, SYN2, SYTL5, TBC1D16, TBCCD1, TEF, THRA, TIPE3, TMEM181, TMSB15A, TPPP3, TPRG1, TRIL, TRIM2, UCHL1, VSNL1, ZBTB7C, ZCCHC12, ZCCHC14, ZIC1, ZNF436, ZNF483, ZNF774
